CPC006 VCAP 24H-BRD-K19295594-11.1
Homo sapiens, Enrichr library LINCS L1000 Chem Pert

Set type: genes differentially expressed after treatment with a drug or compound
Resource: https://clue.io/

Up-regulated or higher (27):
- AASS (aminoadipate-semialdehyde synthase)
- ACSF2 (acyl-CoA synthetase family member 2)
- ADH5 (alcohol dehydrogenase 5 (class III), chi polypeptide)
- ARID4B (AT-rich interaction domain 4B)
- ARPC4 (actin related protein 2/3 complex subunit 4)
- ASAP3 (ArfGAP with SH3 domain, ankyrin repeat and PH domain 3)
- CAPRIN1 (cell cycle associated protein 1)
- CD93 (CD93 molecule)
- CDC14A (cell division cycle 14A)
- CELF2 (CUGBP Elav-like family member 2)
- COMMD8 (COMM domain containing 8)
- GABBR2 (gamma-aminobutyric acid type B receptor subunit 2)
- HOXB8 (homeobox B8)
- HTR3A (5-hydroxytryptamine receptor 3A)
- IGFALS (insulin like growth factor binding protein acid labile subunit)
- KCNJ12 (potassium inwardly rectifying channel subfamily J member 12)
- KRT16 (keratin 16)
- MAPKBP1 (mitogen-activated protein kinase binding protein 1)
- NRG1 (neuregulin 1)
- NRP1 (neuropilin 1)
- PDE4DIP (phosphodiesterase 4D interacting protein)
- PPP6R1 (protein phosphatase 6 regulatory subunit 1)
- STK38 (serine/threonine kinase 38)
- TEAD3 (TEA domain transcription factor 3)
- TNPO2 (transportin 2)
- ZNF787 (zinc finger protein 787)
- ZNHIT3 (zinc finger HIT-type containing 3)

Down-regulated or lower (20):
CLCN7, CDC42, ABI2, EML3, AGRN, PIN1, AHCYL2, ADD3, ABHD2, GTF2E2, SNTB2, ILK, PDLIM1, PGRMC1, ADAM28, EIF1AX, SEC61A2, FOXD2, ESM1, DNAJC4
